Organism: Homo sapiens
Source: Harmonizome dataset LINCS L1000 CMAP Chemical Perturbation Consensus Signatures
Set type: small molecule perturbation
Association: gene-small molecule associations by differential expression of gene following small molecule perturbation
Measurement: gene expression by L1000 assay

Increased expression (186):
CTSL, EPB41L2, ARPC1B, LY75, TPM1, ALOX15, XPO6, ACAP2, H6PD, KCTD7, ZNF862, BAZ2B, IGF2R, STX16, TCEA2, KAZN, RECQL5, KLF3-AS1, TMEM50A, NRTN, ATMIN, PHTF2, PLOD2, CLCN3, TOP2A,
ARFGAP3, APP, CPNE3, APPBP2, TNK2, UPF3A, UPK3B, PLXND1, NPAT, GDF15, STXBP3, CCL13, ZNF451, SPCS3, PDGFRA, PDPK1, C14orf132, CUL7, TTLL3, PHC2, TSC22D4, SEPTIN11, CLASRP, ERLIN1, CEP68,
ICMT, TCL6, TTI1, NCOA1, CBR4, IL1R1, WNT5A, GOSR1, NPHP4, LDLRAP1, RPA1, CYP1B1, LRP1, VPS9D1, PIK3C2A, ISLR, ADAMTSL4, CHERP, SEMA4C, ERCC5, ZNF768, SECISBP2L, WWP2, USP1, BAZ1B,
PALM, SSH3, SAP30, ARHGAP4, SKI, DNTTIP2, LOC155060, TBC1D10B, PICK1, CD46, NHLRC2, PRAF2, TJP3, WSB1, UBE4A, BAZ1A, SMC4, SDF4, ADD3, RND3, TPST1, DGS2, USP14, SMARCD2, DNM1,
SLC12A9, PTGIR, PIGZ, KHDRBS1, CLSTN1, EMILIN1, TGOLN2, SMARCC2, PLCG1, PHF3, SUN2, NPIPA1, BLTP1, INTS1, MAP1S, GBF1, PENK, PGRMC1, GATAD1, EIF3B, TRAM2, RAC1, CCL17, TBC1D5, TNPO3,
DAAM2, YEATS2, KDSR, HNRNPDL, ATP13A1, CSNK1E, KLC1, CD2BP2, IL1RAP, SRSF11, UPK1B, IGF2BP2, GNB1, PTP4A2, AVL9, PRKCSH, YBX2, CXCL3, ELF5, KLHL27, PLXNB2, NUDCD3, EXOC7, TRO, RALBP1,
ANXA4, EML3, GALNT11, PTPN12, CDIPT, DDIT4, KRIT1, MBNL1, SH3YL1, GAREM1, SPAG16, ADAM9, GOLM1, OGDHL, SYF2, KDELR2, MNT, TIA1, CTSA, CACNA1G, PKD1P1, FAM111A, THOC2, ARHGEF2, LAMA1,
DPYSL2, CTNS, C1QL1, BCORL1, RNF4, PAPOLG, HDLBP, SGK2, CASP3, ZNF282, TCF12

Decreased expression (261):
ENSA, BNIP1, TOMM22, SNRNP40, CZIB, EIF5A, RAD51B, EMCN, SFXN1, FXN, RBBP4, ATG7, LHX6, SSR1, LRIG2, NFYA, UBA6, ZXDB, NUTF2, SMU1, TAF9B, DCTN4, ARK2N, CCRL2, HNRNPC,
PRIM2, UBFD1, PPP3R1, DAD1, TIMM10, LSM2, PPP1R12B, ATP8B4, EEF1B2, CDKN2A, EIF2S3, HSPA4, COQ6, TMA7, MRPL39, AP1S1, CKS2, OIP5, CASP2, CRADD, DNAJA2, SLC25A23, CWF19L1, NPM1, PLS3,
LSM12, SNRPF, R3HCC1L, SLC16A1, CDCA4, LAMTOR2, GLUD2, SIRPB1, MDM4, RABEPK, NDUFA7, GRPEL1, SKP1, METTL16, STT3A, ZNF614, ZNF35, MAPKAPK5-AS1, MRPS18A, HNRNPL, WDR76, MRPS11, MRPL22, RIGI, SNRNP25,
MRPL46, PPP6C, FMO5, IFRD2, UQCRQ, C19orf53, CANX, ACP1, LYRM4, RPP14, DAZAP2, RABIF, MRPS15, TLR5, BTF3, MRPL35, BEST2, TOR1A, ARHGDIB, GMEB1, ASB7, UQCR10, FGL2, PGGT1B, TAAR3P,
CDC14A, MTA2, GPR22, KRT6A, CHP1, ZMAT5, MRPL42, GABPA, THUMPD2, PDE4D, TNFRSF10D, PLN, RPL35, ATG12, P2RX5, LST1, QPCTL, NOP10, NUDT21, ARHGAP15, RPS17, HBS1L, YY1, TUBGCP5, UQCR11,
RGS5, NOP16, SUGCT, ATP5PD, GPATCH2L, FRZB, IL18, POLR1D, CD44, PON3, CLDN8, ACLY, ELP5, AGPS, SCAI, TRA2A, FAM234B, XPO4, RPAIN, ACSM5, ABT1, MED18, STK16, RBMS3, YOD1,
C1QBP, PIAS2, ASH1L, SELENOT, ACADL, MRPS12, ADGRF5, SRSF1, HIPK3, SURF2, CXCL10, SPARCL1, TBC1D22B, NDUFAF5, HIKESHI, ILF2, RAB32, PSMB3, TPGS2, LGALS2, LY86, DNAJB5, MAP3K2, SBNO1, BBOX1,
TRIM21, GID8, FABP5, MAIP1, KPNA4, TRMT112, SLC39A9, STAT2, RBBP5, MRPL11, PDHB, TSPAN6, SSR4, ANAPC15, ALDH1B1, DCUN1D4, ADAMDEC1, MRPL58, MSH4, PNO1, GPR65, GPATCH4, ZNF557, CSF2RA, CHIT1,
SERPINB8, GLE1, MRPS27, THRAP3, EPB41L4A, CPA3, CAPG, CCDC88C, HLA-DPA1, GADD45GIP1, IFIT1, THOC6, NQO2, ADPRM, KPNA1, NOL11, TEX15, MRPS7, MTHFS, HHEX, ATF7, TEX11, LENEP, HSBP1, LSM3,
HOXC11, SNHG20, CDKAL1, C12orf43, PRKG1, HINT1, NDUFB3, MTMR12, TACO1, MRPL57, PCNX1, LIMD1, CTNNB1, GTF3A, S100A14, CHD1L, CAB39L, FLT3, FAU, SNTB1, ZNF204P, TBCE, TSLIG2, CD48, MCHR1,
KRT6B, MRPS18B, GHITM, MOCS3, PYCARD, AQR, MYBPC1, CAST, ITPR1, SAT1, PDE12

Gene list: BRD-A27080191
